# BRD-K43002773_GDC-0068_HT29_24_h_3.33_um

Organism: Homo sapiens
Source: Harmonizome dataset LINCS L1000 CMAP Signatures of Differentially Expressed Genes for Small Molecules
Set type: small molecule perturbation
Association: gene-small molecule associations by differential expression of gene following small molecule perturbation
Measurement: gene expression by L1000 assay

Increased expression (70):
1060P11.3, ALDH1A1, ALDH2, APOD, ARHGAP29, ATP9A, BACE2, CAMK2N1, CAPG, CASP7, CCN1, CCN2, CD55, CLEC2B, CLIC4, CTBP2, CTSA, CXCL14, CYP1A1, DDX3Y, DSP, DUSP6, DYNLT3, EDN1, EFEMP1,
EFNA1, EGFR, ERBB3, F2RL1, GDF15, GNB5, GPNMB, HOPX, IER3, IGFBP2, IRS1, IRS2, ITPRID2, JUP, KLK11, KRT18, LGALS8, MAFF, MFAP2, MGLL, MT1E, MTCL1, MTUS1, NT5E, PALLD,
PAWR, PERP, PODXL, PRSS23, RAMP1, RETREG1, RPS4Y1, RPS6KA2, SEL1L3, SERPINB3, SMPDL3A, SPINK1, SPON2, SQSTM1, TACC2, TANK, TFF1, TFF3, TUBA1A, WDTC1

Decreased expression (21):
CRABP1, CXCL12, EIF5, GRIA2, HBD, HSP90AA1, HSPA9, LTF, MAL, MKNK2, MRPL19, PIK3R1, PLAT, RAD23B, S100A8, S100A9, SLC15A2, SLC2A5, SLPI, TCF4, VCAM1
